Set: CPC010 HEPG2 6H-BRD-K82384352-10.0
Species: Homo sapiens
Database: Enrichr library LINCS L1000 Chem Pert
Set type: genes differentially expressed after treatment with a drug or compound
Resource: https://clue.io/

Up-regulated or higher (68):
- AAK1 (AP2 associated kinase 1)
- ABCE1 (ATP binding cassette subfamily E member 1)
- ADRA1A (adrenoceptor alpha 1A)
- APEX1 (apurinic/apyrimidinic endodeoxyribonuclease 1)
- ARID4B (AT-rich interaction domain 4B)
- ATP2B2 (ATPase plasma membrane Ca2+ transporting 2)
- BRD3OS (BRD3 opposite strand)
- CALY (calcyon neuron specific vesicular protein)
- CAPN9 (calpain 9)
- CBFA2T2 (CBFA2/RUNX1 partner transcriptional co-repressor 2)
- CCHCR1 (coiled-coil alpha-helical rod protein 1)
- CD63 (CD63 molecule)
- CDC14B (cell division cycle 14B)
- CEP76 (centrosomal protein 76)
- CFAP68 (cilia and flagella associated protein 68)
- CLCN7 (Cl-/H+ antiporter 7)
- CLPX (caseinolytic mitochondrial matrix peptidase chaperone subunit X)
- CMAS (cytidine monophosphate N-acetylneuraminic acid synthetase)
- CXCL11 (C-X-C motif chemokine ligand 11)
- CYLD (CYLD lysine 63 deubiquitinase)
- DICER1 (dicer 1, ribonuclease III)
- DKFZP434A062 (uncharacterized LOC26102)
- DNTTIP2 (deoxynucleotidyltransferase terminal interacting protein 2)
- DSG2 (desmoglein 2)
- EDA2R (ectodysplasin A2 receptor)
- ESR1 (estrogen receptor 1)
- FAM120A (family with sequence similarity 120 member A)
- FGFR4 (fibroblast growth factor receptor 4)
- FN1 (fibronectin 1)
- GNB5 (G protein subunit beta 5)
- GOLGA2 (golgin A2)
- HLTF (helicase like transcription factor)
- HTR5A (5-hydroxytryptamine receptor 5A)
- IL16 (interleukin 16)
- INO80B (INO80 complex subunit B)
- INVS (inversin)
- ITPR1 (inositol 1,4,5-trisphosphate receptor type 1)
- JPT2 (Jupiter microtubule associated homolog 2)
- KAZALD1 (Kazal type serine peptidase inhibitor domain 1)
- KCNK5 (potassium two pore domain channel subfamily K member 5)
- KCNQ1 (potassium voltage-gated channel subfamily Q member 1)
- KCNQ2 (potassium voltage-gated channel subfamily Q member 2)
- KRIT1 (KRIT1 ankyrin repeat containing)
- LSM14A (LSM14A mRNA processing body assembly factor)
- MARS1 (methionyl-tRNA synthetase 1)
- MYDGF (myeloid derived growth factor)
- NALF2 (NALCN channel auxiliary factor 2)
- NAXD (NAD(P)HX dehydratase)
- NCAM1 (neural cell adhesion molecule 1)
- NPEPL1 (aminopeptidase like 1)
- NR4A3 (nuclear receptor subfamily 4 group A member 3)
- OGT (O-linked N-acetylglucosamine (GlcNAc) transferase)
- PKLR (pyruvate kinase L/R)
- PPP1CA (protein phosphatase 1 catalytic subunit alpha)
- PPP1R14B (protein phosphatase 1 regulatory inhibitor subunit 14B)
- PRKCI (protein kinase C iota)
- PRPF18 (pre-mRNA processing factor 18)
- REEP4 (receptor accessory protein 4)
- RNF34 (ring finger protein 34)
- RPA1 (replication protein A1)
- RREB1 (ras responsive element binding protein 1)
- RTN3 (reticulon 3)
- STX1A (syntaxin 1A)
- TM4SF1 (transmembrane 4 L six family member 1)
- UCP3 (uncoupling protein 3)
- XYLB (xylulokinase)
- ZNF821 (zinc finger protein 821)
- ZNF83 (zinc finger protein 83)

Down-regulated or lower (29):
- ADGRB1 (adhesion G protein-coupled receptor B1)
- ARHGAP25 (Rho GTPase activating protein 25)
- ASMT (acetylserotonin O-methyltransferase)
- ASS1 (argininosuccinate synthase 1)
- ATRX (ATRX chromatin remodeler)
- BABAM2 (BRISC and BRCA1 A complex member 2)
- BCL2A1 (BCL2 related protein A1)
- CASKIN2 (CASK interacting protein 2)
- CDK13 (cyclin dependent kinase 13)
- CDYL (chromodomain Y like)
- CLDN11 (claudin 11)
- CRB1 (crumbs cell polarity complex component 1)
- CYP1A1 (cytochrome P450 family 1 subfamily A member 1)
- DBH (dopamine beta-hydroxylase)
- EID1 (EP300 interacting inhibitor of differentiation 1)
- EPB41L1 (erythrocyte membrane protein band 4.1 like 1)
- GNL3L (G protein nucleolar 3 like)
- GPC4 (glypican 4)
- HCG4B (HLA complex group 4B)
- ICMT (isoprenylcysteine carboxyl methyltransferase)
- ISL1 (ISL LIM homeobox 1)
- PIN1P1 (peptidylprolyl cis/trans isomerase, NIMA-interacting 1 pseudogene 1)
- PLK1 (polo like kinase 1)
- RAB11FIP2 (RAB11 family interacting protein 2)
- RAB27A (RAB27A, member RAS oncogene family)
- SRCAP (Snf2 related CREBBP activator protein)
- STAMBP (STAM binding protein)
- URI1 (URI1 prefoldin like chaperone)
- ZNF814 (zinc finger protein 814)
